Organism: Homo sapiens
Source: Harmonizome dataset Tahoe Therapeutics Tahoe 100M Perturbation Atlas
Set type: drug perturbation
Association: gene-drug perturbation associations by differential expression of gene following drug perturbation
Measurement: gene expression by RNA-seq

Increased expression (100):
- AKAP12 (A-kinase anchoring protein 12)
- TRIO (trio Rho guanine nucleotide exchange factor)
- VCL (vinculin)
- FMN1 (formin 1)
- DPH6 (diphthamine biosynthesis 6)
- TLE4 (TLE family member 4, transcriptional corepressor)
- ASCC3 (activating signal cointegrator 1 complex subunit 3)
- GBE1 (1,4-alpha-glucan branching enzyme 1)
- ZSWIM6 (zinc finger SWIM-type containing 6)
- FNDC3B (fibronectin type III domain containing 3B)
- UNC5C (unc-5 netrin receptor C)
- PALM2AKAP2 (PALM2 and AKAP2 fusion)
- TIMP3 (TIMP metallopeptidase inhibitor 3)
- PTPRD (protein tyrosine phosphatase receptor type D)
- CEMIP (cell migration inducing hyaluronidase 1)
- NFAT5 (nuclear factor of activated T cells 5)
- AGAP1 (ArfGAP with GTPase domain, ankyrin repeat and PH domain 1)
- ANTXR1 (ANTXR cell adhesion molecule 1)
- NUFIP2 (nuclear FMR1 interacting protein 2)
- FRMD4A (FERM domain containing 4A)
- DST (dystonin)
- RPS12 (ribosomal protein S12)
- PLCB1 (phospholipase C beta 1)
- IFIT2 (interferon induced protein with tetratricopeptide repeats 2)
- NREP (neuronal regeneration related protein)
- RPS3 (ribosomal protein S3)
- MBD5 (methyl-CpG binding domain protein 5)
- IMMP2L (inner mitochondrial membrane peptidase subunit 2)
- ANKS1A (ankyrin repeat and sterile alpha motif domain containing 1A)
- MYO9A (myosin IXA)
- VCAN (versican)
- MBNL2 (muscleblind like splicing regulator 2)
- ZBTB20 (zinc finger and BTB domain containing 20)
- PLPP1 (phospholipid phosphatase 1)
- MAP1B (microtubule associated protein 1B)
- NRG1 (neuregulin 1)
- PRKCA (protein kinase C alpha)
- GSE1 (Gse1 coiled-coil protein)
- RPS6 (ribosomal protein S6)
- KMT2E (lysine methyltransferase 2E (inactive))
- ZNF395 (zinc finger protein 395)
- PABPC1 (poly(A) binding protein cytoplasmic 1)
- ST6GALNAC3 (ST6 N-acetylgalactosaminide alpha-2,6-sialyltransferase 3)
- SP100 (SP100 nuclear body protein)
- PTEN (phosphatase and tensin homolog)
- CDH10 (cadherin 10)
- SLIT2 (slit guidance ligand 2)
- ENAH (ENAH actin regulator)
- BMPR2 (bone morphogenetic protein receptor type 2)
- IGFBP3 (insulin like growth factor binding protein 3)
- TPM1 (tropomyosin 1)
- NFKB1 (nuclear factor kappa B subunit 1)
- PCDH9 (protocadherin 9)
- GATAD2B (GATA zinc finger domain containing 2B)
- MYO1E (myosin IE)
- SMYD3 (SET and MYND domain containing 3)
- STXBP4 (syntaxin binding protein 4)
- SYT1 (synaptotagmin 1)
- FERMT2 (FERM domain containing kindlin 2)
- LINGO2 (leucine rich repeat and Ig domain containing 2)
- PTPRM (protein tyrosine phosphatase receptor type M)
- XRN1 (5'-3' exoribonuclease 1)
- RPLP0 (ribosomal protein lateral stalk subunit P0)
- ZC3HAV1 (zinc finger CCCH-type containing, antiviral 1)
- IGF2BP3 (insulin like growth factor 2 mRNA binding protein 3)
- NDRG1 (N-myc downstream regulated 1)
- LRBA (LPS responsive beige-like anchor protein)
- SCN9A (sodium voltage-gated channel alpha subunit 9)
- RPL31 (ribosomal protein L31)
- UBE2D3 (ubiquitin conjugating enzyme E2 D3)
- RAP1B (RAP1B, member of RAS oncogene family)
- KCNMA1 (potassium calcium-activated channel subfamily M alpha 1)
- HSPD1 (heat shock protein family D (Hsp60) member 1)
- LRRFIP1 (LRR binding FLII interacting protein 1)
- REV3L (REV3 like, DNA directed polymerase zeta catalytic subunit)
- PPP1R13B (protein phosphatase 1 regulatory subunit 13B)
- CEMIP2 (cell migration inducing hyaluronidase 2)
- DNAH14 (dynein axonemal heavy chain 14)
- GREM2 (gremlin 2, DAN family BMP antagonist)
- HDX (highly divergent homeobox)
- GPBP1 (GC-rich promoter binding protein 1)
- LSAMP (limbic system associated membrane protein)
- RPTOR (regulatory associated protein of MTOR complex 1)
- TOP1 (DNA topoisomerase I)
- VMP1 (vacuole membrane protein 1)
- NALF1 (NALCN channel auxiliary factor 1)
- NPAS2 (neuronal PAS domain protein 2)
- SNX13 (sorting nexin 13)
- FLT1 (fms related receptor tyrosine kinase 1)
- RPS27 (ribosomal protein S27)
- PCDH15 (protocadherin related 15)
- BICD1 (BICD cargo adaptor 1)
- PANK3 (pantothenate kinase 3)
- TMTC2 (transmembrane O-mannosyltransferase targeting cadherins 2)
- LPP (LIM domain containing preferred translocation partner in lipoma)
- UBR5 (ubiquitin protein ligase E3 component n-recognin 5)
- MYO6 (myosin VI)
- PALLD (palladin, cytoskeletal associated protein)
- MCL1 (MCL1 apoptosis regulator, BCL2 family member)
- GMDS (GDP-mannose 4,6-dehydratase)

Decreased expression (100):
IGF2 DDX1 COL1A1 PTMA NUCKS1 GAPDH COL3A1 CRH DDX5 ACTG1 RPS24 RPS27A VIM SPARC UBC RAD21 RBMX HMGB2 CENPF HNRNPU MYCN PLEKHA5 AHNAK PARD3 KHDRBS1
RPL35A TMSB10 TOP2A PLAT TOMM20 H3-3B PRRC2C HMGB1 LMNA TRIB2 CD55 MKI67 RSL1D1 LGR5 ARID4B HSPA5 NUP214 GNAS MED13L PTPRG ATRX NCOR1 SCG2 CDH13 CCND1
SEPTIN2 MED13 NIPBL ZFC3H1 S100A9 GNAQ USP34 RHEB HLA-B UCHL1 ZNF292 HIF1A LMAN1 LSM14A FUS MORF4L2 MDK UBE3C ARL6IP1 ROBO2 NAP1L1 INHBA ZNF609 ANXA2 CDK12
ATP1B3 SRPK2 MAP4 CKAP5 EIF3B HNRNPK HSP90AB1 RPL26 RPS6KB1 MMAB VAPA HELZ THOC2 CDKAL1 XRN2 ANP32B ACSL3 PABPN1 TBL1XR1 PPP2CA FN1 RPL34 CNOT2 G3BP2 VTI1A

Set: BI-78D3_CHP-212
BI-78D3 perturbation in CHP-212 cell line (Tahoe Therapeutics)
